Organism: Homo sapiens
Source: Harmonizome dataset DeepCoverMOA Drug Mechanisms of Action
Set type: drug perturbation
Association: gene-small molecule associations by differential expression of gene following small molecule perturbation
Measurement: protein expression by mass spectrometry

High expression (100):
KLHL23, ADGRV1, SH2B3, LMOD1, ELOVL6, HMGCR, ITGAM, CCDC66, TDRD9, TCEA2, NDFIP1, FBXO46, CBY1, NPHP1, HEMK2, HBB, TRIB1, TSPAN3, SLC38A2, SRRD, HAS3, CD63, PPHLN1, ZBTB14, ZNF165,
ZNF408, TMEM64, ANKRD13D, CIAO2A, ANKRD20A4P, GSKIP, PEX19, FAM171A1, PTTG1IP, HOXB7, ELAPOR2, ZNF2, UBE2G2, CCDC85B, CREBZF, CCDC85C, ZBTB25, WTIP, PLA2G15, NES, ODC1, POLE4, NDFIP2, PAIP2, HAUS1,
HAUS7, EEIG2, MIEN1, GLCCI1, CD320, WNT10B, LMTK2, ASPM, DYNC2I2, PPCDC, RPE, MED22, GRHL1, ELF4, SPPL2A, PPP1R15B, SPC24, LTBP3, PCSK9, DUSP6, SMAD1, ZNF518A, MTUS1, RNF167, CFAP54,
UCK2, MT1F, ZUP1, ZNF92, RGN, GVINP1, RPLP1, ACTBL2, AZGP1, FBXO28, DUSP5, KIF26A, GPATCH2L, RAD9A, SP4, CLNS1A, MLLT3, APLP1, C2orf42, SMARCC2, NDUFA3, CGNL1, FAM135A, SCLT1, IVNS1ABP

Low expression (98):
- PIP (prolactin induced protein)
- LAMA3 (laminin subunit alpha 3)
- RCAN1 (regulator of calcineurin 1)
- CPE (carboxypeptidase E)
- APOE (apolipoprotein E)
- DNPH1 (2'-deoxynucleoside 5'-phosphate N-hydrolase 1)
- ADAMTS7 (ADAM metallopeptidase with thrombospondin type 1 motif 7)
- NAAA (N-acylethanolamine acid amidase)
- ARHGAP44 (Rho GTPase activating protein 44)
- NEU1 (neuraminidase 1)
- PKHD1L1 (PKHD1 like 1)
- IGFBP5 (insulin like growth factor binding protein 5)
- ASAH1 (N-acylsphingosine amidohydrolase 1)
- PRR36 (proline rich 36)
- TACSTD2 (tumor associated calcium signal transducer 2)
- CYP1A1 (cytochrome P450 family 1 subfamily A member 1)
- PLK2 (polo like kinase 2)
- FGFBP1 (fibroblast growth factor binding protein 1)
- F5 (coagulation factor V)
- GATA2 (GATA binding protein 2)
- FOSB (FosB proto-oncogene, AP-1 transcription factor subunit)
- RAP1B (RAP1B, member of RAS oncogene family)
- FAM241B (family with sequence similarity 241 member B)
- MTERF2 (mitochondrial transcription termination factor 2)
- DOCK4 (dedicator of cytokinesis 4)
- PHETA1 (PH domain containing endocytic trafficking adaptor 1)
- SHROOM1 (shroom family member 1)
- LIPA (lipase A, lysosomal acid type)
- LRP10 (LDL receptor related protein 10)
- DCAF5 (DDB1 and CUL4 associated factor 5)
- CDKN1A (cyclin dependent kinase inhibitor 1A)
- KDF1 (keratinocyte differentiation factor 1)
- ADGRG1 (adhesion G protein-coupled receptor G1)
- SYTL2 (synaptotagmin like 2)
- RETREG1 (reticulophagy regulator 1)
- PRX (periaxin)
- SYT17 (synaptotagmin 17)
- B3GNT3 (UDP-GlcNAc:betaGal beta-1,3-N-acetylglucosaminyltransferase 3)
- VAMP4 (vesicle associated membrane protein 4)
- LPIN3 (lipin 3)
- SLC67A1 (solute carrier family 67 member 1)
- VTN (vitronectin)
- FAM117A (family with sequence similarity 117 member A)
- FGGY (FGGY carbohydrate kinase domain containing)
- CASP10 (caspase 10)
- ZFP36 (ZFP36 zinc finger CCCH-type)
- EIF5A2 (eukaryotic translation initiation factor 5A2)
- F13A1 (coagulation factor XIII A chain)
- LYRM1 (LYR motif containing 1)
- SLC25A44 (solute carrier family 25 member 44)
- WHAMM (WASP homolog associated with actin, golgi membranes and microtubules)
- LPIN1 (lipin 1)
- TATDN2 (TatD DNase domain containing 2)
- TMOD2 (tropomodulin 2)
- ABHD3 (abhydrolase domain containing 3, phospholipase)
- SEMA4B (semaphorin 4B)
- HAL (histidine ammonia-lyase)
- KDELR1 (KDEL endoplasmic reticulum protein retention receptor 1)
- SESN1 (sestrin 1)
- TBC1D25 (TBC1 domain family member 25)
- METTL25 (methyltransferase like 25)
- TRAF3IP2 (TRAF3 interacting protein 2)
- RETSAT (retinol saturase)
- ZNF490 (zinc finger protein 490)
- PDZD11 (PDZ domain containing 11)
- TMEM120A (transmembrane protein 120A)
- PLAUR (plasminogen activator, urokinase receptor)
- CCND3 (cyclin D3)
- CCDC57 (coiled-coil domain containing 57)
- PGBD2 (piggyBac transposable element derived 2)
- ABHD13 (abhydrolase domain containing 13)
- FAS (Fas cell surface death receptor)
- PLEK (pleckstrin)
- SLC16A6 (solute carrier family 16 member 6)
- FBXO44 (F-box protein 44)
- CDK18 (cyclin dependent kinase 18)
- TIMP3 (TIMP metallopeptidase inhibitor 3)
- HBA1 (hemoglobin subunit alpha 1)
- SLC27A3 (solute carrier family 27 member 3)
- GGT2P (gamma-glutamyltransferase 2, pseudogene)
- TP53 (tumor protein p53)
- SPHK2 (sphingosine kinase 2)
- XBP1 (X-box binding protein 1)
- GRAMD2B (GRAM domain containing 2B)
- C18orf32 (chromosome 18 open reading frame 32)
- ATP5PF (ATP synthase peripheral stalk subunit F6)
- SERPINB5 (serpin family B member 5)
- ENTPD6 (ectonucleoside triphosphate diphosphohydrolase 6)
- TMEM222 (transmembrane protein 222)
- PRDM16 (PR/SET domain 16)
- FDXR (ferredoxin reductase)
- RAET1G (retinoic acid early transcript 1G)
- CRY2 (cryptochrome circadian regulator 2)
- IL27RA (interleukin 27 receptor subunit alpha)
- UHMK1 (U2AF homology motif kinase 1)
- PFKFB4 (6-phosphofructo-2-kinase/fructose-2,6-biphosphatase 4)
- HSPA12B (heat shock protein family A (Hsp70) member 12B)
- PPT1 (palmitoyl-protein thioesterase 1)

Gene set: Mianserin
Link: https://pubchem.ncbi.nlm.nih.gov/compound/4184
